Organism: Homo sapiens
Source: Enrichr library LINCS L1000 Chem Pert
Set type: genes differentially expressed after treatment with a drug or compound
Resource: https://clue.io/

Up-regulated or higher (43):
ACTL7A, AK2, AKAP13, ALDH9A1, APEH, APOBEC3G, ASGR2, BRCA2, BTF3P11, CCDC91, CCNC, CHIC2, CNOT3, CNOT8, COX7A2, CTNNAL1, FOXM1, FZD9, IFI44L, IGHM, ITGB3, KAZALD1, KCNJ12, NR2F6, NRP1,
NSUN7, PHC1, PMP22, PNLIPRP2, PRKCI, PSMF1, PTK2B, RARB, ST3GAL6, TMEM258, TRIM13, ZNF787, ZNF79, ZNHIT3, ZNHIT6, ZSCAN18, ZSCAN2, ZWILCH

Down-regulated or lower (51):
ABHD2, ACSBG1, AKR1B1, AQP1, ARID5B, ARRB2, ATP1A1, ATP2B1, ATP2C1, ATXN10, BIRC7, BRD4, C11orf71, C14orf93, C2, C8orf44, CAPN1, CARMIL1, CASKIN2, CCDC15, CCDC59, CCL18, CDC40, CELA2B, CLDN7,
CRB1, DHRS7, DNAH17, DPP6, DTNA, FMO2, GOLGA1, GPR137, HAVCR1, HCG4, HLA-DMA, HNRNPAB, LAMP5, LINC01565, MTCL1, NOSIP, PRCP, PTPN1, RGS2, SH3BP5, SLC22A1, SMNDC1, TCERG1, TMCO1, TSKU,
XBP1

Gene list: CPC004 HA1E 6H-simvastatin-10.0
